# Goserelin (acetate)_A-427

Organism: Homo sapiens
Source: Harmonizome dataset Tahoe Therapeutics Tahoe 100M Perturbation Atlas
Set type: drug perturbation
Association: gene-drug perturbation associations by differential expression of gene following drug perturbation
Measurement: gene expression by RNA-seq

Goserelin (acetate) perturbation in A-427 cell line (Tahoe Therapeutics)

Increased expression (100):
SCD, HSP90AB1, AREG, HSP90AA1, HNRNPA2B1, SEMA3A, PDE4D, VIM, DST, ASPH, RPS3, YBX3, NPM1, HSPA8, DCBLD2, PCDH7, RRM2, NAP1L1, AKAP12, RTN4, NLGN1, CENPF, ANXA1, DDX5, HSPD1,
JMJD1C, EZR, BIRC3, MYL12B, EIF4G2, ITGB1, HMGA2, MKI67, MYL6, TPM3, ADIPOR2, ZSWIM6, ANKRD12, IPO7, TMEM41B, TPI1, ERC1, RPS6, TFPI, MARCHF4, UAP1, HSPA9, ITGA2, RAB7A, EIF3A,
NFAT5, RACK1, SMC4, TPR, DNAJA1, DNAJC5, LOC102724023, RPS8, INTS6, CRIM1, DYNC1H1, RPS12, PTMA, BIRC2, CALM1, GJA1, CAVIN1, CALM2, TPT1, DOCK1, ENO1, PRDX1, HNRNPU, AKT3, SLC7A11,
SLC25A3, APLP2, SFPQ, AHNAK, MYL12A, RASAL2, SMURF2, HNRNPH1, GOLGB1, PRRC2C, SERPINB2, ROCK2, MTAP, CALR, DDX3X, TOP1, BRD2, CCT5, TMBIM6, TM4SF1, CCDC47, ANKS1B, SMARCA5, MACF1, CUBN

Decreased expression (100):
- GAPDH (glyceraldehyde-3-phosphate dehydrogenase)
- MGAT4C (MGAT4 family member C)
- TMEM123 (transmembrane protein 123)
- PHLDA1 (pleckstrin homology like domain family A member 1)
- NHSL1 (NHS like 1)
- HMGA1 (high mobility group AT-hook 1)
- EEF2 (eukaryotic translation elongation factor 2)
- CPOX (coproporphyrinogen oxidase)
- ERO1A (endoplasmic reticulum oxidoreductase 1 alpha)
- BIRC6 (baculoviral IAP repeat containing 6)
- USP34 (ubiquitin specific peptidase 34)
- KLHL24 (kelch like family member 24)
- POLR2A (RNA polymerase II subunit A)
- EGLN1 (egl-9 family hypoxia inducible factor 1)
- ZNF292 (zinc finger protein 292)
- TENM3 (teneurin transmembrane protein 3)
- ZNF207 (zinc finger protein 207)
- YEATS2 (YEATS domain containing 2)
- ARHGAP12 (Rho GTPase activating protein 12)
- ROBO2 (roundabout guidance receptor 2)
- R3HDM1 (R3H domain containing 1)
- NR5A2 (nuclear receptor subfamily 5 group A member 2)
- HSPB1 (heat shock protein family B (small) member 1)
- BCAS3 (BCAS3 microtubule associated cell migration factor)
- BCHE (butyrylcholinesterase)
- PFN1 (profilin 1)
- CMSS1 (cms1 ribosomal small subunit homolog)
- COG5 (component of oligomeric golgi complex 5)
- SETD5 (SET domain containing 5)
- PABPC1 (poly(A) binding protein cytoplasmic 1)
- GSK3B (glycogen synthase kinase 3 beta)
- PIK3C2A (phosphatidylinositol-4-phosphate 3-kinase catalytic subunit type 2 alpha)
- ATP5F1B (ATP synthase F1 subunit beta)
- MLLT10 (MLLT10 histone lysine methyltransferase DOT1L cofactor)
- RBPJ (recombination signal binding protein for immunoglobulin kappa J region)
- DDB2 (damage specific DNA binding protein 2)
- NDUFV2 (NADH:ubiquinone oxidoreductase core subunit V2)
- PPDPF (pancreatic progenitor cell differentiation and proliferation factor)
- CDC42SE2 (CDC42 small effector 2)
- MED13L (mediator complex subunit 13L)
- ZBTB20 (zinc finger and BTB domain containing 20)
- CEP192 (centrosomal protein 192)
- FBXL20 (F-box and leucine rich repeat protein 20)
- HLA-A (major histocompatibility complex, class I, A)
- VDAC1 (voltage dependent anion channel 1)
- NUP58 (nucleoporin 58)
- CDK19 (cyclin dependent kinase 19)
- WASF2 (WASP family member 2)
- ANKRD28 (ankyrin repeat domain 28)
- RPLP1 (ribosomal protein lateral stalk subunit P1)
- IGF2BP3 (insulin like growth factor 2 mRNA binding protein 3)
- S100A6 (S100 calcium binding protein A6)
- FBXO11 (F-box protein 11)
- ACBD6 (acyl-CoA binding domain containing 6)
- TAF15 (TATA-box binding protein associated factor 15)
- KSR2 (kinase suppressor of ras 2)
- SNCA (synuclein alpha)
- ZFP64 (ZFP64 zinc finger protein)
- SYT1 (synaptotagmin 1)
- TNRC6B (trinucleotide repeat containing adaptor 6B)
- TUBA1B (tubulin alpha 1b)
- PNISR (PNN interacting serine and arginine rich protein)
- IGF2BP1 (insulin like growth factor 2 mRNA binding protein 1)
- ADGRG6 (adhesion G protein-coupled receptor G6)
- LARP1 (La ribonucleoprotein 1, translational regulator)
- XPO1 (exportin 1)
- CXADR (CXADR cell adhesion molecule)
- TSPAN5 (tetraspanin 5)
- PUM2 (pumilio RNA binding family member 2)
- DLGAP1 (DLG associated protein 1)
- RAP1GDS1 (Rap1 GTPase-GDP dissociation stimulator 1)
- TNRC6A (trinucleotide repeat containing adaptor 6A)
- RNF13 (ring finger protein 13)
- MIS18BP1 (MIS18 binding protein 1)
- CAMTA1 (calmodulin binding transcription activator 1)
- DLG1 (discs large MAGUK scaffold protein 1)
- RAB10 (RAB10, member RAS oncogene family)
- CDK17 (cyclin dependent kinase 17)
- CDC27 (cell division cycle 27)
- AVL9 (AVL9 cell migration associated)
- CCNL1 (cyclin L1)
- BRWD3 (bromodomain and WD repeat domain containing 3)
- SLC38A1 (solute carrier family 38 member 1)
- MARK3 (microtubule affinity regulating kinase 3)
- SLC25A36 (solute carrier family 25 member 36)
- WDPCP (WD repeat containing planar cell polarity effector)
- PPP2R5E (protein phosphatase 2 regulatory subunit B'epsilon)
- ELF2 (E74 like ETS transcription factor 2)
- RPS5 (ribosomal protein S5)
- LMAN1 (lectin, mannose binding 1)
- TMEM131 (transmembrane protein 131)
- RPS16 (ribosomal protein S16)
- RPL8 (ribosomal protein L8)
- P4HB (prolyl 4-hydroxylase subunit beta)
- ZNF652 (zinc finger protein 652)
- PCNX1 (pecanex 1)
- THOC1 (THO complex subunit 1)
- WDR41 (WD repeat domain 41)
- GLG1 (golgi glycoprotein 1)
- DLC1 (DLC1 Rho GTPase activating protein)
